Organism: Homo sapiens
Source: Enrichr library RNAseq Automatic GEO Signatures Human
Set type: genes differentially expressed between conditions of a GEO RNA-seq study

Up-regulated or higher (250):
ABCA1, ABCA7, ABCC1, ABCF1, AC008072.1, AC068134.10, AC074141.1, AC084219.2, AC090094.1, ACIN1, ACOX2, ADAMTS10, AFAP1L2, AGAP9, AIFM3, ALPK3, ANXA8L1, AP003068.18, ARHGAP35, ARSK, ATP8B2, BRPF3, BUD13P1, C17orf67, C19orf44,
C1QTNF1, C2orf15, C4B_2, CANT1, CARD6, CCDC69, CCDC9B, CCL16, CENPS-CORT, CEP19, CGN, CH17-264B6.4, CH17-472G23.2, CHDH, CHKB-CPT1B, CNPY4, COBL, COL13A1, COL22A1, COL24A1, COL27A1, COL6A1, CREBBP, CSPP1, CTCF,
CTXND1, CYP1A2, CYP2B7P, CYP4F35P, CYSLTR2, DCBLD2, DFFA, DHRS4L2, DHRSX, DHX34, DIDO1, DLL1, DNAJB6, DNAJC15, DNAJC25, DNASE1L2, DNM1P47, DTX1, E2F4, EEF2K, EIF2B2, EME2, EPB41L1, EPCIP, EPHB1,
ERLIN1, FAM117A, FAM13A, FAM53C, FBLIM1, FIZ1, FOXJ1, FOXO4, GAPT, GAREM2, GARIN1A, GDF11, GNAZ, GPNMB, GPR17, GRAMD4, GRK5, HARBI1, HEXIM1, HSBP1L1, HYI, IFI27L1, IFITM10, IFT22, IL16,
ILRUN, IQCE, IRAK1, ISYNA1, ITSN1, JAKMIP2, KAT6B, KCNJ16, KLHL2, KLKB1, KLRK1, KPTN, LASP1, LCTL, LRRC37A4P, MAF1, MAPKAP1, MARCO, MCM7, MEGF8, MFAP3L, MPI, MRPL48, MRPS6, MTSS2,
MYOZ3, NAIF1, NBPF14, NCKAP5L, NEDD8-MDP1, NGRN, NLGN3, NOB1, NPIPB11, NTAN1, NTMT1, NUTM2B, NWD1, ODAD3, OSBPL2, OTOGL, OXLD1, PACSIN3, PCDHA11, PDGFC, PFKP, PGM5, PIK3R2, PLEKHA7, PLIN4,
POLD1, POLN, PPP1R10, PPP1R9B, PRICKLE4, PSTPIP1, PTGIS, PTMS, PYGM, QPCTL, RAB33A, RAI2, RBM17, RCC1, RFX2, RFX5, RGS1, RIBC2, RING1, RIPOR3, RP11-152F13.13, RP11-176H8.1, RP11-287D1.3, RP11-290L7.5, RP11-393I2.2,
RP11-438J1.1, RP11-44F14.1, RP11-494K3.2, RP11-52B19.10, RP11-551L14.4, RP11-613M10.9, RP11-64B16.2, RP11-809N15.3, RP4-673D20.6, RP4-814D15.2, RPL23AP82, RUFY1, RUNX2, SAMD1, SENP2, SIRAL2, SLC5A3, SLC6A4, SNF8, SNORC, SNRNP35, SNTA1, SOX21, SPOUT1, SREBF1,
SRRM5, SRRT, SSC5D, STYXL1, SULT1A2, SULT2A1, SUSD5, SYS1, TCF3, TCOF1, TDRD9, THAP8, TKT, TMC1, TNFRSF25, TNNT1, TPRN, TSHZ3, TSLIG3A, TSNAXIP1, TTC3, TTC38, TTLL12, TULP3, TYK2,
U2AF2, WNT2B, WSCD1, ZBTB47, ZBTB48, ZDHHC15, ZFP91-CNTF, ZFYVE9, ZNF143, ZNF219, ZNF250, ZNF252P, ZNF358, ZNF469, ZNF583, ZNF618, ZNF646, ZNF663P, ZNF76, ZNF768, ZNF79, ZNF853, ZSCAN29, ZSWIM1, ZYG11A

Down-regulated or lower (250):
ABCB10, ABCC8, ABCD3, AC004381.6, ACTR6, ADAM15, ADNP2, ANKRD18EP, ANKRD30BP2, ANKRD36B, ARK2N, ARPC4-TTLL3, ARRDC3, ATP2A3, ATP6V0D1, ATR, BACH1, BIRC6, BIVM-ERCC5, BTAF1, BTF3L4, BTN3A2, C10orf88, C1D, C1orf74,
C6orf62, CA5B, CCDC102B, CCDC82, CD248, CD47, CDKN2AIP, CDO1, CENPE, CEP85, CH17-296N19.1, CIRBP, CNOT10, CNOT9, COG3, COX8A, CXorf38, CZIB, DCAF16, DDIT3, DDX5, DNAJC19, DPH2, EEF1E1, EFNA5,
EHD4, ELAPOR2, EPM2AIP1, EXOSC5, FAM162A, FAM184B, FAM218A, FAM227B, FAM76B, FGF23, FIBP, FPGT, FPGT-TNNI3K, GBP1P1, GCA, GMFB, GNB2, GOLGA8J, GPCPD1, GSS, GTF2H3, H3-3B, HBA1, HBB, HEATR5B,
HMGB2, HMGN4, HMGXB3, HSD17B12, HTR2C, IBTK, IER3IP1, IL1RAP, IQCB1, ITIH4, KBTBD3, KCTD5, KIAA0586, KLRA1P, LONRF1, LPAR3, LRRC37A, LRRC69, LTN1, LY6E, LYRM9, MANBAL, MAP1LC3B2, MARCHF6, MASTL,
MBD4, MCM6, MCTS1, MDP1, MED29, MIDN, MMGT1, MROH7-TTC4, MRPS18C, MTMR14, MTRNR2L4, MYL12B, NABP1, NCALD, NEUROD1, NIPSNAP3A, NUDCD1, NUFIP2, NUP98, NUTM2E, OR7E38P, ORC5, OSTC, PAQR7, PCDH9,
PJVK, PLA2G4C, PLEKHA3, PLPP5, PMS2, POLB, PPA2, PPDPF, PPP2R5A, PRKAA1, PRPS2, PRTG, PSMD14, PSME2, PSMG2, PSTK, PTP4A1, PUM3, RANBP17, RARS2, RBM12, RBM3, RIOK3, RMI1, RMP64,
RNF138, RNF181, RNF31, RNMT, RP11-1070B7.3, RP11-217O12.1, RP11-80H18.3, RP4-777O23.3, RPL15, RPLP0, RPRD1B, RPSA, SEH1L, SELENOS, SEMA4B, SEPSECS, SERPINB8, SHISA6, SHQ1, SINHCAFP3, SLC16A14, SLC16A6, SLC25A37, SLC2A4RG, SLC30A7,
SLC35A2, SLC35B1, SLC35B4, SLC35F5, SLC4A5, SMCHD1, SNHG28, SNRPF, SNX13, SP140, SPATA20, SPCS3, SPIN2A, SPRY4, SRSF9, STK17B, STX5, SYCE1, TAB1, TAC1, TAF1D, TENT2, TEX56P, TGFA, THAP6,
THAP9, THSD7B, TIMM9, TLNRD1, TMEM128, TMEM167B, TMEM168, TMEM33, TMEM87A, TMLHE, TMX3, TPP2, TRAM1L1, TRAPPC9, TRIM23, TRPV6, TSC22D1, TUSC2, TUT1, TXNIP, TXNL4B, TYMS, UCP2, URM1, USP13,
UTP23, VCPIP1, VEZT, VIPAS39, VPS33B, VPS4B, WARS1, WDR75, XPO4, XRCC4, ZBTB21, ZBTB9, ZDHHC4, ZFYVE27, ZMAT1, ZNF14, ZNF254, ZNF268, ZNF302, ZNF57, ZNF573, ZNF606, ZNF625, ZNF627, ZNF763

Gene set: Intellectual Disability Brains Impairments GSE113524 1
Study: GSE113524
